Organism: Homo sapiens
Source: Enrichr library HDSigDB Human 2021
Set type: gene signatures collected for Huntington's disease research
Resource: https://www.hdinhd.org/

Genes (624):
RAB24 SELENOF NDUFA11 NCBP2 ATP6V0D1 UQCC2 TIMM8B DCAF4 MCTS1 MT3 DRG2 RPS18 EI24 MRPS28 NEDD8 PPP2R1A PPA1 LY86 ALDOA NACA POLR2J3 TOMM6 PSMD8 TXNDC15 MYL12A
CTSZ GORASP2 GNG10 ATP5IF1 SLC25A5 RPS24 ATP5PF SSNA1 AAMDC LAMTOR4 RPL29 MRPL10 SNHG8 TOR2A TXN2 SPCS1 PARK7 PFDN1 MRPL11 SNAP25 VPS4A TMEM192 MRPS35 DCTN6 MRPL36
LAMTOR2 PAIP2 BOD1L2 TAF11 NUDT19 RPLP0P6 SMARCB1 DHRS7 AURKAIP1 RACK1 EIF5A FABP5P3 DNLZ CHCHD2P9 ABHD11 MRPS24 RPSA SLIRP UQCRH PSMB1 TRAPPC4 NDUFB4 COA3 SNRPD2 UQCRFS1
MRPL28 SNAPC2 CLPP EIF2B5 SLC35H1 POLR1C HAGH HIBADH NDUFA13 UBE2Q1 UCK1 TPRG1L TRAPPC1 NUDT9 OAZ1 TM2D2 ADPRS TMEM50A MYL6 TMEM205 COXFA4 PDRG1 MPDU1 SPTSSA RPS20
PRELID1 TMEM179B NDUFV1 UFC1 RTRAF ATP5PB DHPS TIMM9 PSMB2 EEF1G STMP1 CIAO2A PTCD2 PFDN5 SOD1 DCTN5 MRPL45 GRPEL1 ANAPC16 MMADHC SDR39U1 TRAPPC6B MBD3 AVPI1 SETSIP
DUT SAT1 PTGES3 EMC2 TSR3 FYRD1 TIMM10 PEBP1 COQ7 TMEM230 MRPL46 SF3B6 NUDT2 MDH2 SNRPE RTCB CSTB TRAPPC2 EIF3D BOD1 RPL8 RPS5 RPL14 PPIF ATP5ME
NDUFB6 NOL7 ACOT13 PTTG3P TMEM128 MRPL30 ILK CRCP ZNF511 FCF1 RPS3 CDK5 MDH1 NDUFA12 NTAN1 WDR55 HMCES COPS6 PFDN4 SRA1 TECR NAA38 POLR2J2 DCAF4L1 COX6C
DBI COX7C BBIP1 BANF1 MRPS26 TEN1 CRADD MAF1 MRPS7 NDUFS4 CEP20 RPA2 PPP4C GM2A MRFAP1 RIT1 NDUFA5 COQ2 PSMC1 FABP5 BAG1 COMMD5 CIB1 SEC13 TZMP1
STX8 IFT20 ATP5MF PYM1 RPL36A EIF3L SUCLG1 TPI1 ATP6V0B IER3IP1 GTF2H5 DDT TOMM40L BOLA2B EIF3H SELENOS PRCC VDAC2 SRP19 RNF167 SPSB3 UQCRC1 MRPL13 PSMA4 CENPV
MTRES1 SELENOW EDF1 SDHB PDLIM4 ACP1 PDE6D SHARPIN PGK1 DUSP26 CCT3 MRPL9 FKBP3 ATP5F1E MRPL33 PET100 NDUFA8 NSMCE1 RBBP7 DTNBP1 CHCHD2 RPL32 TMEM208 MCRIP1 OCIAD1
S100A13 COX7A2 TOMM5 GUK1 PSMC3 EXOSC1 UQCR11 WDR74 BRI3 UQCRC2 TMA7 ITM2B SWI5 MRTO4 ZNF672 ATRAID CDIPT PRDX1 FAM216A B3GALT6 UBC FAM162A GABARAP EMD SRP14
SMIM26 IDH3B RNF181 SDHD PSMA6 YKT6 CSNK2A3 NDUFAF3 S100A1 MRPL58 DDA1 PSMB4 TSPAN3 MRPL49 RPS15 NME7 DMAC2 MRPS16 EIF5AL1 RPL39 MRPL51 MRPL18 RAVER1 SLC25A11 SET
RBBP4 PHAX TMEM216 SDHAF2 PSMD7 FAM89B COX4I1 BET1L XTBD1 KCTD6 SERP2 COX6B1 MPC2 MRPL20 CAMLG CHMP5 RPS11 VMA22 MRPL22 COMMD9 EIF3G SLC25A3 ZNF688 FBXO6 OTUB1
RPL22L1 UBAC2 PSMD13 SNHG6 CHCHD1 ECI1 TOMM22 MOCS2 NCBP2AS2 NDUFC2-KCTD14 MED21 AIMP1 PPP2CB GOT2 VMA12 SDF2 RPS26P11 TADA1 JMJD8 RNF5 MYL12B TMEM14EP RCHY1 TMEM222 RPL22
NAA10 EEF1B2 NDUFB11 ATP5PD EIF3I MRPL40 ATP6V1F PDCD5 THAP4 RABGGTB NDUFA2 TOMM7 NDUFA3 RPS21 MRPS23 GRINA GAS5 AARSD1 NDUFA9 POLR2H RPL7 MTCH2 CWC15 TMEM242 TRNP1
MAP1LC3B FMC1 SLC35A4 TMSB4X ZNHIT1 TSPAN31 COX7B PSMA7 UBE2M RPS9 COMMD3 NDUFB3 MCEE ATOX1 PRMT1 CMSS1 SLC25A26 BOLA2 RPS17 CREB3 S100A6 COX7A2L SERPINE2 CIAO1 TMEM14B
NDUFA7 MRPL53 NUBP2 SLC25A4 PSMA2 MED28 PSENEN CBR1 SRSF2 STARD3NL DUSP28 NDUFS6 PDZD11 RPS28 AP4S1 HINT2 PON2 COX14 GDE1 TOR1A SDHC EIF3K EIF4A3 RPL18A MICOS10
RPL13A INAFM2 CYB5A H2AZ1 NKIRAS1 SAR1B NDUFV2 MRPL16 SNRPB2 ATP5F1EP2 NDUFC1 TRAPPC3 CFL1 SELENOK FIS1 CNPY2 PDCD2 KXD1 SLC35B2 POLR1D TMA7B UBE2R2 UROD POLR2G COX7A2P2
CNIH1 PTS MRPL12 RPL36AL OAZ2 ELP5 CYCS MRPL52 FLYWCH2 CUEDC2 POMP NDUFAF5 PSMB7 HYPK GLRX5 PRAF2 NDUFS8 MAGOH NDUFB5 UQCRB SPAG7 DHRS13 PTGES3L-AARSD1 MAP1LC3B2 TMEM59
NDUFS2 ZCRB1 RPS26 PIGP CCNI PTTG1 THAP11 ATP5MC3 GPX1 BSG EID2 HNRNPA0 RPL13 ATP5F1C TMED2 COMMD4 FMC1-LUC7L2 CHCHD3 TOMM34 ANAPC11 CSNK2B RPLP0 ISCA2 GET3 RPS8
LDHB COPS5 RPS14 TMEM14C DDTL GMNN CCDC107 PPIE RBP1 TAF10 SDHAF4 NTPCR POLR2J DPCD CYB561D2 UBB RNASE4 CYTH2 PHF5A NOP10 WDR83OS IL18 SLC35B1 RBX1 MRPL24
PTP4A1 UQCR10 CHCHD7 EIF2B1 RER1 COA8 NDUFV3 SSR2 PSMB6 RPL37 BNIP1 RPSA2 NAA11 NFS1 NDUFB7 NDUFB9 RAB11B ERP29 GLMP DDX28 PSMD4 MICOS13 ARPC1A ATP5PO SURF4
RSL1D1 TXNL4A CSNK2A1 TMEM14DP ERAL1 RPS4X ETFB LAMTOR1 UQCRHL RPS25 USE1 GTF2F2 MRPL55 MRFAP1L1 NSMCE3 TMEM9B PLEKHJ1 NDUFAF2 FH PSMC4 HINT1 RNF187 MRPL27 MED31 DYNLRB1
MRPL2 RPS19 PHB2 ATP5MJ NCBP2L EMC9 PSMC5 PIP4P1 DCAF4L2 PMM1 RPL21 GPR180 GTF2H4 NDUFC2 PDHB MRPL42 SNX5 PTTG2 UBL5 RIDA ATP6V1G1 COPS7A TM2D3 MRPL41 TMCO1
CISD1 RPL4 ILF2 UQCRFS1P1 ERI3 SURF1 HSBP1 TMEM147 COPS9 RTF2 MRPL54 TMED4 EIF3F NDUFA6 NPC2 TSG101 NDUFB8 COQ9 PRKAG1 LST1 TRAPPC2L MRPS18A COX5A ATP5F1A

Gene set: Striatum RNA M22 Module (Darkgreen) PMID26900923
Study: PMID:26900923
